Set: INSC
Species: Homo sapiens
Database: Enrichr library LINCS L1000 CRISPR KO Consensus Sigs
Set type: genes differentially expressed after knockdown, knockout, mutation or overexpression of the named gene
Resource: https://maayanlab.cloud/sigcom-lincs/#/Download

Up-regulated or higher (243):
ACAT2, ACO1, ACP5, ACP6, ACTB, ADA2, ADAT1, ADM, ADPRM, AGPAT1, AKR7A2, ALDH3A2, ALDH5A1, ALG8, AMPD3, ANXA6, APEX1, ARHGEF12, ARPC5, ATP1A1, ATP2B4, ATP6V0E2, ATXN7L3B, AUTS2, BANK1,
BCL11A, BCL11B, BIRC5, BPI, BPIFA1, BTBD3, CA9, CAPNS1, CAPRIN1, CCNA2, CCNB1IP1, CCR5, CD1A, CD1B, CD1E, CD2, CD3E, CEBPA, CEMIP, CENPF, CETN2, CHI3L2, CHST1, CLNS1A, CLTA,
COG7, COL4A5, COL9A2, COPA, COXFA4L2, CRLF1, CSE1L, CSF1, CYB5A, CYBRD1, CYP1A2, DAAM1, DEGS1, DEK, DENND4C, DEPP1, DET1, DHCR7, DHFR, DHTKD1, DLST, DPH5, DPYD, DRC9, DSP,
EIF1AY, EIF2AK1, ENO1, ENO2, ESRP1, EXPH5, EXTL2, F5, FADS2, FBL, FCER1A, FCMR, FGR, FIS1, FLG, FMO2, FMO3, FMO4, FOCAD, GABRP, GALNT2, GANAB, GCHFR, GCLC, GLO1,
GNAQ, GNAS, GOT2, GPATCH8, GPI, GSTA4, HAUS4, HLA-DQA1, HMBS, HNRNPA0, HOXB2, HOXB6, IARS2, IDH3B, IDO1, IKBKE, IL2RG, IMPDH2, IRF6, ITGA4, ITGAE, JAG1, JPT2, KCNN4, KDM5D,
KIF15, KIF1B, KIF20A, KIFAP3, KLF9, LBH, LCK, LCP2, LEF1, LRIG1, LRRC15, LTA4H, LTBP1, LY9, LYRM4, MAGED1, MAP1B, MCOLN1, MEIS1, MFSD6, MTHFD1, MYH10, NCAPD3, NCKIPSD, NDRG2,
NDRG3, NEK2, NFATC3, NOL6, NOTCH3, NPR3, NQO1, NREP, NRN1, NTS, NUCKS1, OXA1L, PACSIN3, PAK1, PBX1, PCNA, PCYOX1, PCYOX1L, PDHX, PDIA3, PER3, PFKP, PGD, PHACTR4, POGK,
PRKCA, PRMT1, PRPF19, PSMB5, PTK2, RAB25, RAD23B, RBMX, RNF144A, ROBO1, RPN2, RPS4Y1, RPS6KC1, RRAGA, RRS1, SCGB1A1, SELL, SERBP1, SFTPA2, SH3YL1, SIDT2, SLC27A5, SLC2A1, SLCO1B3, SMARCA2,
SMYD2, SNAPC3, SNX11, SORD, SORL1, SORT1, SOX11, SPA17, SPAG16, SRC, SRPRA, SRSF1, SSBP2, SSBP3, STEAP3, SUPT16H, SV2A, TAF15, TAGLN2, TARBP1, TFRC, THYN1, TIMM9, TMC5, TMED9,
TPGS2, TPX2, TRAF1, TRIB2, TTC3, TUBB, TUBGCP4, UGP2, UNC119B, UNC13B, USP21, VLDLR, VWA8, WDR7, WNT5A, ZNF274, ZNF652, ZSCAN18

Down-regulated or lower (241):
ABCA8, ABCB1, ABHD3, ACTA1, ADAMTS1, ADCY9, ADIRF, AHR, AKAP8, ALOX5, AMDHD2, ANPEP, APOD, APOLD1, AREG, ARHGAP29, ASS1, ATP1A2, ATP1B3, ATP6V1D, AZGP1, BTG1, BTG2, BTG3, C1QB,
CA2, CARD10, CCL2, CCN1, CCN3, CCND2, CCNG2, CD320, CD93, CDKN1A, CDV3, CFD, CHRDL1, CHST15, CKM, CLEC2B, CLIC4, CNN1, COL14A1, COL15A1, COL6A2, CPE, CREM, CRYAB, CXCL14,
CXCL6, CXCL8, CYBA, DEFA5, DES, DHRS2, DMBT1, DNAJB4, DUSP1, DUSP11, DUSP5, E2F2, ECM1, EDN3, EEF1A2, EGR1, EGR3, ENO3, EVI2A, EZR, F13A1, F2RL1, FABP4, FADS3, FGF13,
FHL1, FHL2, FKBP11, FLNC, FNDC3B, FUT8, G0S2, GADD45A, GAREM1, GDF15, GJA1, GLA, GNG11, GOLGA8A, GOLM1, GPNMB, GPR137B, GPX3, HBP1, HERC5, HGF, HIC2, HS2ST1, HSD17B2, HSPA1A,
HSPB1, HSPB8, HTATIP2, ID3, IFI27, IFI6, IFIT1, IGF2BP3, IRF7, ISG15, ISG20, JCHAIN, JMJD1C, JPT1, KCNJ15, KCNJ16, KLHL41, KRT19, KRT20, LCN2, LGALS3, LGALS4, LPL, LSM5, LXN,
LYN, MALL, MATN2, MET, MGLL, MICB, MMD, MMP1, MMP3, MT1E, MT1F, MT1G, MT1H, MT1HL1, MT1M, MT1X, MX1, MXRA7, MYBPC1, MYL1, MYL2, MYOT, NAMPT, NINJ1, NNMT,
NOTCH2NLA, NPTX1, NPTX2, NRCAM, NT5E, OLFM4, PCSK5, PDCD4, PDGFD, PDK4, PDZK1, PELI1, PENK, PFKFB3, PLA2G2A, PLAAT3, PLAAT4, PLAU, PLSCR1, PMAIP1, POLG2, PPARG, PPP1R16B, PPP1R3C, PROCR,
PTPRE, PTS, RAB11FIP1, RAMP1, RAP1GAP2, RBM47, RBPMS, REG1A, REG1B, RGCC, RGS5, RIDA, RND3, RTN2, S100A10, S100P, SAMSN1, SCUBE2, SERPINB1, SERPINB2, SGK1, SHC1, SLC16A6, SLC26A3, SLC38A1,
SNAP25, SNCA, SORBS1, SPARCL1, SPINK1, SRGN, SST, SULT1C2, SYT1, TAC1, TFF1, TFF3, TFPI, TFPI2, TGFBR2, THBD, THBS4, TMED5, TMEM176B, TMEM41B, TMEM70, TNNC1, TNNI1, TNNI2, TNNT1,
TPD52, TSPAN12, TSPAN13, TTC39A, TTN, TUBA4A, UBE2B, UCP2, UGT2A3, UPP1, VAMP8, VWF, WSB1, WTAP, WWC1, ZFAND6
